Artemether_NCI-H23
Homo sapiens, Harmonizome dataset Tahoe Therapeutics Tahoe 100M Perturbation Atlas

Artemether perturbation in NCI-H23 cell line (Tahoe Therapeutics)

Set type: drug perturbation
Association: gene-drug perturbation associations by differential expression of gene following drug perturbation
Measurement: gene expression by RNA-seq

Increased expression (100):
- HSP90AB1 (heat shock protein 90 alpha family class B member 1)
- PABPC1 (poly(A) binding protein cytoplasmic 1)
- AKAP12 (A-kinase anchoring protein 12)
- EEF1A1 (eukaryotic translation elongation factor 1 alpha 1)
- NPM1 (nucleophosmin 1)
- EEF2 (eukaryotic translation elongation factor 2)
- CSDE1 (cold shock domain containing E1)
- MCL1 (MCL1 apoptosis regulator, BCL2 family member)
- TPI1 (triosephosphate isomerase 1)
- TXNRD1 (thioredoxin reductase 1)
- MYH9 (myosin heavy chain 9)
- TOP2A (DNA topoisomerase II alpha)
- KRT18 (keratin 18)
- ERRFI1 (ERBB receptor feedback inhibitor 1)
- TPM3 (tropomyosin 3)
- ENO1 (enolase 1)
- HNRNPA2B1 (heterogeneous nuclear ribonucleoprotein A2/B1)
- MACF1 (microtubule actin crosslinking factor 1)
- NFAT5 (nuclear factor of activated T cells 5)
- UBC (ubiquitin C)
- DNAJC5 (DnaJ heat shock protein family (Hsp40) member C5)
- PCBP2 (poly(rC) binding protein 2)
- BNIP3L (BCL2 interacting protein 3 like)
- GNAI3 (G protein subunit alpha i3)
- IPO7 (importin 7)
- KPNA4 (karyopherin subunit alpha 4)
- CLTC (clathrin heavy chain)
- ELL2 (elongation factor for RNA polymerase II 2)
- HSP90AA1 (heat shock protein 90 alpha family class A member 1)
- PRKDC (protein kinase, DNA-activated, catalytic subunit)
- TM4SF1 (transmembrane 4 L six family member 1)
- RPLP0 (ribosomal protein lateral stalk subunit P0)
- MSN (moesin)
- CSNK1A1 (casein kinase 1 alpha 1)
- PGK1 (phosphoglycerate kinase 1)
- MKI67 (marker of proliferation Ki-67)
- ETS1 (ETS proto-oncogene 1, transcription factor)
- PTGES3 (prostaglandin E synthase 3)
- HERC4 (HECT and RLD domain containing E3 ubiquitin protein ligase 4)
- HSPA8 (heat shock protein family A (Hsp70) member 8)
- HNRNPA1 (heterogeneous nuclear ribonucleoprotein A1)
- UBE2D3 (ubiquitin conjugating enzyme E2 D3)
- USP9X (ubiquitin specific peptidase 9 X-linked)
- FXR1 (FMR1 autosomal homolog 1)
- TRIO (trio Rho guanine nucleotide exchange factor)
- MARCHF4 (membrane associated ring-CH-type finger 4)
- SFPQ (splicing factor proline and glutamine rich)
- YWHAZ (tyrosine 3-monooxygenase/tryptophan 5-monooxygenase activation protein zeta)
- DYNC1H1 (dynein cytoplasmic 1 heavy chain 1)
- RRM2 (ribonucleotide reductase regulatory subunit M2)
- YWHAE (tyrosine 3-monooxygenase/tryptophan 5-monooxygenase activation protein epsilon)
- RPL3 (ribosomal protein L3)
- WNK1 (WNK lysine deficient protein kinase 1)
- VMP1 (vacuole membrane protein 1)
- HIVEP2 (HIVEP zinc finger 2)
- SYNE2 (spectrin repeat containing nuclear envelope protein 2)
- SNRNP200 (small nuclear ribonucleoprotein U5 subunit 200)
- SET (SET nuclear proto-oncogene)
- PPP6R3 (protein phosphatase 6 regulatory subunit 3)
- ZSWIM6 (zinc finger SWIM-type containing 6)
- CKAP5 (cytoskeleton associated protein 5)
- SPAG9 (sperm associated antigen 9)
- UBR5 (ubiquitin protein ligase E3 component n-recognin 5)
- CANX (calnexin)
- DNAJA1 (DnaJ heat shock protein family (Hsp40) member A1)
- ADAR (adenosine deaminase RNA specific)
- BRD2 (bromodomain containing 2)
- UBR4 (ubiquitin protein ligase E3 component n-recognin 4)
- VIM (vimentin)
- TMBIM6 (transmembrane BAX inhibitor motif containing 6)
- MATR3 (matrin 3)
- CALM2 (calmodulin 2)
- GDI2 (GDP dissociation inhibitor 2)
- ACTR3 (actin related protein 3)
- EIF4A1 (eukaryotic translation initiation factor 4A1)
- ZFAND3 (zinc finger AN1-type containing 3)
- LOC112694756 (uncharaterized LOC112694756)
- EIF4G2 (eukaryotic translation initiation factor 4 gamma 2)
- ARL6IP1 (ARL6 interacting reticulophagy regulator 1)
- TUBA1B (tubulin alpha 1b)
- PDLIM5 (PDZ and LIM domain 5)
- EXT1 (exostosin glycosyltransferase 1)
- HSPD1 (heat shock protein family D (Hsp60) member 1)
- ANO6 (anoctamin 6)
- SERINC3 (serine incorporator 3)
- DST (dystonin)
- CNOT1 (CCR4-NOT transcription complex subunit 1)
- PPP3CA (protein phosphatase 3 catalytic subunit alpha)
- IMMP2L (inner mitochondrial membrane peptidase subunit 2)
- HUWE1 (HECT, UBA and WWE domain containing E3 ubiquitin protein ligase 1)
- SIPA1L1 (signal induced proliferation associated 1 like 1)
- TEAD1 (TEA domain transcription factor 1)
- ZCCHC7 (zinc finger CCHC-type containing 7)
- JMJD1C (jumonji domain containing 1C)
- ERBIN (erbb2 interacting protein)
- LDHA (lactate dehydrogenase A)
- SMG1 (SMG1 nonsense mediated mRNA decay associated PI3K related kinase)
- PTMA (prothymosin alpha)
- TLN1 (talin 1)
- TPX2 (TPX2 microtubule nucleation factor)

Decreased expression (100):
TMSB10 RPL35A PDE10A HSPA5 ERO1A EML4 OSMR ITPR2 FTL TMEM165 HLA-B THSD4 RBM39 RPS8 ATP11A TANC2 MT2A TPT1 RPLP1 SCD GNAS RAB1A DDX17 MARCKS NCOA7
RPL34 DEK IGF2 RSF1 WSB1 AKAP9 PHF21A TRPC4AP AFF3 SVIL FTH1 IGF1R TAS2R14 P4HB RPL38 RPS21 WDR70 THOC2 HSP90B1 HELZ2 PPDPF CSGALNACT1 RPL36 COPB2 RPS19
RPL9 DHX57 RASSF8 PTPRN2 PHLDB2 LUC7L3 HLA-A ENOSF1 ANKRD28 VPS54 AGRN RPLP2 RPS29 STAT2 DCUN1D4 CDK2AP2 KDM4B SUPT3H MTHFD1L PPIG IFI6 CAMKMT RPL26 RPL37 EGR1
UGCG KIRREL1 RPL8 ATRX MT1X GOLGA4 GOSR1 NSRP1 TPM2 EIF5B RPS15 RAB6A UBE2E2 PARP14 RAB7A RPL37A ATXN1 ATP5F1B SLC25A37 SEMA3C RIGI ZBTB20 RPL32 HIBADH YBX3
